# EBF1 OE MOUSE GSE2192 CREEDSID GENE 859 UP

Organism: Mus musculus (genes given as human orthologs)
Source: ChEA3 benchmark signatures
Content: genes that go up after a single transcription factor is knocked out, knocked down or overexpressed (GEO study)

Genes (292):
PABPC4 PPIA PDHB UQCRC1 RANBP1 MRPL15 YWHAG PFN1 PSMB7 TPI1 CHCHD3 NDUFS5 SAMM50 NOP2 PPP2R5A YBX3 MGST3 NDUFS3 PNPLA2 LONP2 SNRPD2 H19 HSPE1 UQCRC2 NDUFA8
COPS6 PIGQ MRPS14 AK2 ACO2 NDUFS2 RPS10 NDUFB6 ACAT2 VARS1 NHP2 PSMA2 NUCLEOLIN SCARB1 TIMM13 ARF1 TCTA HADHB TIMCC FAM162A STIP1 SDHC SLIRP NDUFB2 NDUFB11
ACADM PSMA3 GAPDH NDUFA5 ERH SRSF2 PSMA1 NDUFV2 FKBP4 MRPL18 ATP5F1C PSME2 UQCRQ YWHAB PPP1R14B NDUFB10 UQCR10 PSMD1 SDHAF1 JAGN1 MDH2 DLD MPC2 RPS2 THRSP
RPS27A GYS1 COL6A2 RPL22L1 PUS1 HSPD1 SUCLG1 NDUFS1 POLR2L HP POSTN LIPE PSMB6 GNG5 GRPEL1 NDUFC1 COX6C RPL21 ALDOA ATF4 PDIA3 MRPL30 BCKDHB TMEM126A IMPDH1
NDUFA11 MRPL12 ECHS1 MRPS26 SRM DSCAML1 GHITM ATF5 CCT4 CAVIN2 NPM1 ACTB CIDEC RPL8 RPL18 BANF1 TMEM70 SLC25A4 RPL39L CS ATG4B ASNS BZW2 PFKL PRKACA
RPS27L PSMB3 PSMB2 CDC20 BSG TFRC TMEM147 PDHA1 RPL13A RRAGA PDIA4 RPL7 GARS1 RAN FASN NOCT CLIC4 FDPS MT3 PHB2 ADIPOQ PABPC1 ESRRA PRMT1 LDHA
ETFA NDUFA7 MTCH2 TUBB6 NOP10 PRDX1 H2AC16 AARS1 FLNB EIF4G2 ECI1 RPS15A NDUFB3 PSAT1 HSPA9 PKM MRPL51 SLC1A5 CEBPB DBI ATP5PO IER3 PRDX3 SDHD UQCRB
COX6A1 ANP32B GET3 HPRT1 NDUFV1 PGM2 EGR1 RPL19 STARD7 NDUFB7 COA3 TOB1 FBL PRNP MARCHF5 UQCRH MAT2A ACAA2 PPA1 YBX1 GPD1 IER2 FSCN1 HK1 NDUFS6
ATP5MK FABP4 PGAM1 NDUFB8 GSPT1 RPL37 COX7A2 AIFM1 MRPL37 HSD17B12 PGLS HNRNPL NDUFB5 ACSL1 HMGB3 H2AZ1 ETFB HIBADH RPL27A TRAF4 HMOX1 COX5B AHCYL1 UQCR11 ACLY
RPS5 ABHD5 MICOS10 PSMA5 DNAJA3 NDUFA2 MRPL16 MRPS34 CFL1 COX17 DLST IGF2 PRR5 DGAT1 PSME3 NDUFB9 NDUFV3 MRTO4 PIM3 EIF4A1 TOMM5 PLK3 CLPTM1 TXN2 TIMM23
GCSH CYC1 NDUFA9 PSPH SLC25A39 SOD2 MRPL20 EGR2 PGK1 REEP6 COX7C OGDH RNF11 HADH WDR77 RACK1 HMGCS1 SLC25A5 DTX2 MRPS18A CAT HSPA8 CYCS H2AC6 QDPR
MLF2 ALAS1 SDHB COX7B PTMS UBE2M LAMA4 TOMM40 LPL WDR6 ADIPOR2 PSMA6 NDUFAB1 REEP5 FABP5 ATP5F1A LRRC59
